Organism: Homo sapiens
Source: CM4AI KOLF21J CRISPRi Gene Perturbation Atlas, Harmonizome

Up-regulated genes (247):
CSAD LRRC61 ABCC11 TRIM60 ZDHHC24 ERP44 RAD9B CYS1 ALDH16A1 MYO1G CLNS1A GNG5B MEOX1 LY6H SNAI2 PTGDR2 CENPH OAZ3 RHOBTB2 UGT2B17 PABPC1L2A PPM1D SCRT1 AP2M1 SLC7A4
SIGLEC7 PLCXD3 LBHD1 CALML6 CTSS ARHGAP20 SMCO3 OR2A1 UBAP2L PEAR1 KCNJ5 ADAMTSL2 TAS2R13 APBB3 GABRR2 KCNE2 ITGAM RGPD6 OR52N2 ZNF91 ANKRD20A1 WDFY4 BLOC1S5 DRC1 TTI1
MARCHF11 IL19 NXPE1 OR5H2 BTC DDN PCDHA7 ANGPTL5 SPRR2F DSG2 P2RX1 NELL1 DDC CIB4 PSMB2 RHOXF2 ANKRD30A HLA-DQA1 TF CSPG4 TMEM100 TRH EREG IL5 AGAP2
MAP1LC3C ERVW-1 FAM180B TACR2 EHF C1QTNF1 ADD3 ID4 IDUA KIF12 GPAT2 KLF12 BNIP5 TGM1 TMEM275 OR52H1 KCNMB1 ZNF710 TRAPPC10 LRRC46 SERPINB2 NLRP9 VAX2 FCN3 TMEM176A
MMAA FIMP1 REDIC1 ASCL2 DEFB108B MS4A13 ZNF831 ENTHD1 OR8D4 BIRC7 ERICH4 ASPNAT CDH5 NFILZ ZNF804A IL40 KCNA5 QRFP TFEC RASAL3 CAMSAP2 TMPRSS13 C2CD2L HTR7 BASP1
ABCF1 CCR4 ZNF280D HBA2 PECAM1 HRH4 IGF2 ZNF613 DSG1 ANKRD34A CD300A YJU2 HORMAD1 C10orf90 C9 GPR55 ATP2B3 OR2L2 PDE1B BLNK TCP11 GOLGA8N NTRK1 CTAGE9 FPR1
CCDC87 GADL1 PAX7 SUSD2 SLC15A4 CDK20 CLRN1 SPATC1 TEX29 SMIM45 OLIG2 MS4A15 NTSR2 TIRAP HCRTR1 FAM240A CLEC6A CABCOCO1 ALOX5AP TCP11X2 CAPN14 CCR8 RANBP3L OR51M1 PRG4
YIPF7 NEGR1 NR5A1 CELSR3 SPATA31H1 TERB2 MIP KLLN ARHGDIG APOL1 SLC16A6 CCDC38 GALNTL5 BPNT2 CNTNAP4 SAMD3 RYR2 FAM3D C17orf107 SOCS2 SACK1G ENPP6 SSTR5 ZNF441 TRIM50
CYP2E1 PARP3 GSTCD LRRD1 NOTCH4 COX20 HAVCR2 MRPS30 AANAT ZNF230 BLTP2 SPATA21 ICAM2 SYCP2 MLN ERI1 SLC35E4 CBLN3 JCHAIN SHOX2 GIMAP5 PIGZ CST1 TEX14 TXLNB
PLN WNT4 LPAR5 SDR39U1 SERPINB8 SEPTIN12 CTXND2 TWIST1 SHISA8 BPIFB3 NSL1 SPMIP10 LPO SDS SFTA2 LOC122539214 PODN APOC2 SMURF1 ZNF726 GSTT2 TG

Silenced gene: C1orf122
